H-Arg(NO2)-OH
Homo sapiens, Harmonizome dataset DeepCoverMOA Drug Mechanisms of Action

Link: https://pubchem.ncbi.nlm.nih.gov/compound/440005
Set type: drug perturbation
Association: gene-small molecule associations by differential expression of gene following small molecule perturbation
Measurement: protein expression by mass spectrometry

High expression (99):
MYH8 MYH3 COL1A2 MYH1 ATP2A1 MYH7 CA3 PYGM ACTN3 MYH2 TNNI2 CKMT2 TPM1 MYOM2 MYL11 MYH6 TNNC2 MYBPC2 ACTN2 ANKRD36 MYH4 MYBPC1 GSTM4 FBP2 MYL3
NEB GSTM5 CKM MYH7B ZBTB38 MSH5 TTN TPM2 GPD1 DES TPM3 AMPD1 ENO3 NDRG2 HBA1 PPP1R26 PKM ATP2A3 KSR2 BIRC5 AAMDC ACTA1 FHL1 MCM8 AK1
VIM TRMT61A PGM1 POF1B TMOD2 LMCD1 PPP2CA LRP12 CCDC150 PRKAA2 BCOR REPIN1 TRERF1 ACYP2 CUTA LRRC57 GRB14 CHD8 SLC19A1 SLC41A2 SH2B2 SSNA1 PPP2R3A FLNC RPL26
TMEM222 TCF7 SET BCL2L12 RNF146 RNF145 BAIAP2 TBC1D22B ACTL8 ARHGEF35 FAM185A PHKA1 ZKSCAN4 ELAPOR2 DUSP23 GATD1 ALDOA TTC39A PALB2 PPP2R5C RBPJL SNTB1 B2M MAD2L1

Low expression (99):
OSTM1, SLC35B3, C4BPA, RAB40C, SCNN1A, GVINP1, PIGX, PTPDC1, IRF9, PCMTD1, NDFIP1, CHST7, LRP1, HSD11B2, BLOC1S3, CDK2AP1, SLC41A3, DUSP14, SLC71A2, ALG10B, CRCP, ERICH5, MRPL18, RUFY3, ZC3H6,
ECM1, MED18, IGFBP6, KDELR1, C1QTNF3, NAA38, POM121C, LRRK1, LINS1, MINDY2, MRPL33, TM2D3, ATP13A2, ATF3, DNAH6, GINM1, MED8, CELSR3, JUN, RBMXL1, OSTF1, OASL, WIPI1, MRPL51, DNAJB9,
TMPO, DEPTOR, PLCD1, POLR1D, KIAA1210, LYPD3, RNF126, GFOD2, RAB11FIP4, NPHP1, AGA, INPP5J, MT-ND4, SUPT7L, REEP1, CSNK1G2, POFUT4, SF3B4, DOP1A, TNFRSF1A, C1D, ZFP36, CDC42EP3, FTL, LAPTM4A,
UQCRB, GDF15, MRPS33, MINDY4, FBF1, ABRAXAS1, CADPS, RHOD, KMT2B, ADCK1, PDCD4, ZNF337, FAT4, MYO15A, NAA80, KLHL22, RCN1, SUMF2, METTL25, DOCK3, CDA, PLEKHG6, ABTB2, B3GALNT2
